Organism: Homo sapiens
Source: Enrichr library LINCS L1000 Chem Pert
Set type: genes differentially expressed after treatment with a drug or compound
Resource: https://clue.io/

Up-regulated or higher (33):
ACAA1, ALDH1A1, CADM1, CLU, COBL, CST3, DDX3Y, DMD, EAPP, EIF1AY, FBXO11, FOLR1, GBP1, IGHM, IL6, ITGB3, KCNJ16, KDM5D, KLHL21, LYZ, PROM1, PTCH1, RCAN1, RGS1, SCRG1,
SERPINA1, SLC1A1, SLC4A4, TCAF1, TFF3, TNC, TNFSF10, WFDC2

Down-regulated or lower (21):
ADIRF, AZGP1, CD47, CRABP2, CXCL14, DHCR24, DKK3, EFHD1, EIF5, FABP4, IFITM1, ITGAM, ITGB1BP1, KRT19, NCAM1, POLR2I, SHB, SMAD1, UPP1, WT1, XIST

Gene list: LJP009 PC3 24H-KIN001-055-1.11
